# Cell-essential genes in OVCA420

Organism: Homo sapiens
Source: BioGRID ORCS
Library: Human CRISPR Library v.1.1 (CRISPRn, knockout, Cas9)
Format: Pool, negative selection
Genes scored: 17995
Analysis: BAGEL
Hit criterion: Score.1 (Bayes Factor) > 0.0
Study: Behan FM (2019), PMID 30971826

Genes with a Scaled Bayesian Factor (BF) greater than 0 were identified as fitness genes (hits) for this cell line in this CRISPR screen. The modified BAGEL analysis computed gene-level BFs by the sgRNAs by averaging them instead of summing them. A 5% FDR threshold was used.

Hits (1340):
YRDC, YARS1, XPO1, XAB2, WEE1, UBL5, UBA52, TTC1, TOP2A, THOC2, SRSF3, SRP54, SPC25, SPC24, SNRPG, SNRPF, SNRPE, SNRPD3, SNRPA1, SF3B5, SF3B3, SF3B6, SF3A3, SF1, SEC61A1,
SARS1, RTF2, RRM1, RPSA, RPS8, RPS4X, RPS3, RPS28, RPS23, RPS20, RPS19, RPS15, RPS14, RPS12, RPS11, RPL7A, RPL5, RPL37A, RPL36A, RPL34, RPL32, RPL31, RPL3, RPL27A, RPL26,
RPL23, RPL21, RPL18A, RPL15, RPL13, RPL12, RPL11, RPA3, RGPD6, RCC1, RBX1, RBM39, RBM17, RBM14, RANGAP1, RAN, PUF60, PSMC3, PSMC2, PSMC1, PSMB6, PSMB5, PSMB2, PSMA6, PSMA3,
PRPF8, PRPF38A, PRPF31, PRELID1, PPWD1, POLR3A, POLR2K, POLR2F, POLR2C, POLR2B, POLR2A, POLD1, PLK1, PHF5A, PHB2, PHB1, PCNA, NUTF2, NUP93, NPIPA5, SNU13, NCBP2, NARS1, CIAO3, NAA50,
MED14, MED11, MAT2A, MARS1, MAD2L1, LSM5, LSM3, LSM2, LCE1E, KIF23, KIF11, ISCA1, HSPE1, HSPA9, HNRNPK, HMGCS1, H2BC15, H2BC7, H2BC3, H2AC14, GTF2E2, FAM86B1, ESPL1, ERH, EPRS1,
EIF3D, EIF1AX, EEF2, EEF1A1, DHDDS, DARS1, CSE1L, INTS11, COPB2, COPB1, CKAP5, CDT1, CDK1, CDC7, CDC27, YJU2, BCL2L2-PABPN1, ATP6V0C, ABCE1, AARS1, HINFP, CTDP1, CCNK, TSR2, AURKB,
SRP19, WDR33, PCYT1A, PLK4, SEH1L, EIF3B, EIF2B2, ECD, SMC4, NEDD1, POLR1F, GPKOW, DNM2, TSG101, MDN1, LSM7, CDC16, MCM7, RPS7, GTPBP4, RUVBL2, SNRPD1, RPLP1, UBE2I, NUP155,
SMU1, PSMC4, WDR70, RRN3, MED6, CDK9, RPS21, RPA1, PSMA2, NIFK, ANAPC10, RPS18, RPL30, PSMB4, RPL19, PABPN1, TRAPPC3, RPS15A, TUBG1, USPL1, CDC37, PCBP2, PRELID3B, SACM1L, EIF3F,
PSMD6, NOP58, ERCC3, SMG6, RPL7, PAFAH1B1, TRIAP1, MFAP1, SNAP23, POLR3B, UQCR10, COPS6, AQR, RBMX, STX4, PRPF40A, CNOT3, NRDE2, IGBP1, SNW1, DONSON, MYC, ALG2, MAGOH, PRAMEF6,
IARS1, MED22, MED20, USP39, EIF4E, ICE1, PKMYT1, COPS5, COPS2, RPL17, RPL36, CCNA2, MAK16, CFLAR, TBC1D3F, RSL24D1, EIF3A, PPIL4, CLP1, CDC20, CRNKL1, DDX21, EIF4A3, NOP56, SUPT16H,
CDC23, CACTIN, SF3B4, ELL, MED27, QARS1, POLR2G, GINS1, CHEK1, ATP2A2, GAK, PSMA1, FBXW11, HAUS4, BRD4, TCP1, PSMB3, PRPF19, TRAPPC1, SRSF1, CARS1, COXFA4, TRAPPC8, SNRNP35, RAD51,
LSM4, NUS1, ANAPC1, COPS8, MED4, TIMM13, TAF1, FAU, TFIP11, SS18L2, FCF1, UBE2M, HMGCR, COPZ1, CENPK, NUP160, SNRNP200, VPS28, LAS1L, MED28, GTF2E1, NCBP1, ATP6V1A, DDX41, RPA2,
DHX9, ATP6V0D1, KIF4A, SPDL1, U2AF1, RHEB, NEDD8, NAPA, ABT1, BYSL, AAMP, POLR2H, TAF6, CPSF3, SRSF2, U2SURP, CENPM, PCBP1, CDC5L, ACO2, RBM25, FBXO5, NUP133, SNRPB, ZNHIT2,
SRSF7, EXOSC3, RABL2A, DYNC1I2, RPL10A, ATP5F1A, TOE1, CDC45, SART3, HCFC1, GMPS, PSMA7, PPP1R10, BIRC5, SDE2, COX17, DKC1, TONSL, BUB3, PRMT1, ECT2, SEC13, TICRR, KNL1, DUT,
RSL1D1, UPF1, SF3B2, RNF20, NKAP, ELOB, RPL8, NSF, GTF2A1, AKIRIN2, MED31, EFTUD2, PSMD2, DDB1, BRIX1, RPL22, MCM2, IMP4, DDX18, KIN, CENPW, CDK11A, PHAX, PMPCB, POLR2D,
POLR2L, CLSPN, NUP88, MCM3AP, PAM16, RPS16, LARS1, EIF2B4, DBR1, CWC22, ILF3, CHAF1A, RRM2, CCT4, DDX54, INTS9, RBBP6, PSMD11, TRMT112, PTPN23, WDR43, LIAS, TAF12, TIMM23, TANGO6,
RNF113A, KARS1, PNN, HAUS1, SUPV3L1, RPL18, CDC123, COPA, CCT8, DHX16, CHCHD4, GSPT1, HAUS7, PSMD3, RPL7L1, GARS1, MEPCE, RIOK1, SNRNP25, RPL6, XRCC6, MFN2, LUC7L3, VARS1, POLA2,
SKP1, SAP30BP, PRIM1, CHMP2A, HAUS5, ATR, SNAPC3, NDUFA11, CHAF1B, TUT1, GGPS1, LONP1, GRPEL1, SNAPC2, MCM6, EXOC3, MPHOSPH10, ANAPC4, DHX37, POLR2E, MRPL34, RABGGTB, DDX20, TXNL4A, SNRPD2,
SF3A2, RUVBL1, RPS9, PSMC6, NUDT21, IMP3, EIF3I, EIF2B3, DYNC1H1, BUD31, MRPS21, PPIE, BRF2, EIF3CL, SYS1, PDCD7, MTREX, NSA2, GET4, H2BC9, POLR3H, ZC3H8, POLR3F, EIF2S1, POLA1,
DDX10, PSMD14, PSMB7, RBM22, PSMD13, PSMD4, RPL14, SSU72, ATP6AP2, KAT8, UBAP1, BRF1, PPP1CB, HAUS3, CENPC, TARS1, GTF2B, KANSL2, UQCRFS1, NRF1, HAUS6, LCE2A, TUBGCP4, CDC73, SEC61G,
CDK6, EXTL3, RNGTT, AFG3L2, RAE1, FARSA, UROD, SFPQ, ZNF335, NOP16, MED18, ABCF1, NRBP1, RPS13, MAX, BMS1, RPL23A, TIMM44, RPAP1, NPAT, ERCC2, ANKLE2, RPS5, DDX47, NDUFB7,
ZBTB35, WDR12, DHX15, H2BC4, EFR3A, NUP214, HARS1, POLE, MED12, RPS24, CPSF2, SEM1, TIMELESS, RPLP0, GET3, RHOA, SYMPK, CHERP, RPS10, AP2S1, THOC3, CCT5, PWP2, RPL4, RPL13A,
POLE2, ACTR2, CCND1, SUPT6H, NUF2, CCT7, HNRNPC, NUP205, CCNH, SLU7, TNPO3, RRP9, RPF1, INCENP, ATP6V1D, SON, SCFD1, QRSL1, KLF5, PSMB1, ATP6V0B, TOPBP1, PSMD1, PNPT1, RACK1,
SLC7A6OS, ALG1L1P, RPS27A, GBF1, ACTG1, DDX5, TRAPPC2, RPAIN, XRCC5, XRN2, FAM32A, HNRNPU, MASTL, SYF2, ATP6V1G1, TBL3, WDR82, SNAPC1, H3C14, WARS1, RPS2, MZT1, NUCLEOLIN, ARL2, POLR3E,
H2AC16, NOL6, CTCF, CCT3, NDUFAB1, SKA1, SMG1, VPS25, NCAPG, DHX8, KRTAP4-11, FARSB, LTV1, TRRAP, PABPC1, CDK2, PCF11, TRAPPC11, ZNF574, EXOSC9, GGTLC2, RPF2, ATP6V1B2, ATP6V1E1, BANF1,
BCS1L, TUBGCP3, POLR3K, CYCS, NDUFB10, HMGA1, SLC33A1, PES1, HGS, VDAC1, SDAD1, GNL3, CNOT7, SCD, TMED10, DIMT1, YKT6, HEATR1, PREB, TTF1, EIF3M, KRR1, PSMD12, ZWINT, SNAPC4,
PSMA5, EIF3C, H3C13, COPE, RCL1, FIP1L1, DDX46, FECH, SF3A1, SRSF11, RBMXL1, VCP, PNO1, ISCU, H2AC15, DDX56, SENP6, SOD1, ESS2, NDUFS2, ATP2B1, CENPE, UFD1, UBTF, OGT,
CSTF3, STXBP3, NDUFS7, EIF4G1, DDX39B, RRP7A, TUBA1C, HTATSF1, RPS6, NAA38, CRCP, SDHC, SMARCB1, MCM10, UTP20, STX18, DMAP1, UAP1, MRPS25, GABPA, POLR1C, CUL3, U2AF2, NDUFS1, EBNA1BP2,
DTYMK, VPS53, COPS4, GPN1, ATP6V1H, INTS3, PPP1R2, KRTAP5-6, CCT2, ISCA2, MED9, MCRS1, SRRT, MTBP, GINS2, H2BC13, TRAPPC5, RRAGA, PPP1R12A, SCAP, DHFR2, TAF7, WDR18, SPCS3, CDC40,
KRTAP4-2, GPS1, POLR1B, WDR75, SSRP1, PCID2, UBA1, KRTAP5-10, AHCTF1, NDUFA5, GPN2, PDPK1, ATP1A1, RABGGTA, NSL1, EIF5A, DHX35, TSC22D2, PRR13, EXOSC4, ZCCHC9, EAPP, UTP15, INTS4, PLRG1,
HNRNPM, TOMM22, EIF4A1, POLRMT, PISD, GUK1, CSNK1A1, UBA6, RARS1, DLST, RIOK2, CFAP298, YAE1, RRS1, MED30, INTS6, COA5, ACTR10, POP1, RPL27, PRPF6, COQ4, RAC1, POP5, NVL,
CRKL, HNRNPH1, SLC4A7, CD46, POLD3, MRPL36, SLC39A10, RBBP8, UPF2, PIK3CA, DNAJA3, PLGLB2, ANAPC2, SETD1A, DSCR4, BANP, H2AC17, WDR5, MRPS14, RRP1, RPLP2, CENATAC, SNRNP70, IK, ANAPC5,
POLR3C, NIP7, CCT6A, WBP11, SMC1A, NUDC, THAP1, NDUFB4, LAMTOR3, GNL3L, THAP11, ZNG1A, VARS2, CENPL, RPP30, MIS12, ADSS2, CPSF6, INTS2, TRNT1, PSMA4, BUB1B, ETF1, OPA1, VHL,
SSB, NOL7, CENPN, EXOSC6, E4F1, MRPS10, NDUFB3, COG4, TUBGCP2, GTF2H1, DNAJC17, THOC5, WDR36, NDUFA6, EIF2S2, MCM5, ZPR1, CNOT1, ALG11, SRP68, CDC6, UTP11, EIF2B5, KRTAP9-4, GTF3C2,
PRPF18, ZRSR2, TUBGCP6, SSX4, RTF1, NFYA, IPO11, EIF6, RNPS1, OSGEP, GTF2A2, POMP, SRBD1, NDC80, IREB2, PWP1, ATP5F1C, NCAPD2, SMC2, NFS1, DSN1, KIF18A, 729574, POLR2I, DDA1,
DDX3X, NOL10, PGD, CAPZB, AHCYL1, TTK, GEMIN5, GTF3C1, UBE2N, ORC1, RFC5, GNL2, SRCAP, SKA2, AURKA, IPO13, PRC1, SNRNP27, INTS8, UBB, UBE2D3, UBE2W, ALDOA, ALG1, FDX1,
ISG20L2, MBTD1, RGPD2, DDX49, MMS22L, CDK7, PRPF3, SRRM1, LCE1A, ZNF492, RPL38, SLC39A7, PIP5K1A, NUP85, EIF3E, ATP6AP1, SAMM50, MRPL39, NHP2, TAF1B, TAF10, CCDC86, HIGD2A, PRPF39, XRN1,
BUD23, NACA, RPN2, DHX38, PGAM4, NOC2L, TRIM37, TERF1, DBF4, NCAPH2, LCE1F, SIN3A, MARS2, PMF1-BGLAP, ATP5PF, DDX24, RPL35, NFYC, LRPPRC, CAMLG, ARIH1, RRP12, ATP5F1D, KPNB1, MED10,
POLD2, GTF2F1, SNF8, AK6, NDUFB8, RBSN, OSBP, SPRTN, SNRPC, ARFRP1, MRPS34, LSM6, PMPCA, FARS2, SEC16A, CHMP5, MCM3, TMEM183A, FSAF1, PMF1, GINS3, ZNF143, ELOC, DAD1, HNRNPL,
USP10, VIRMA, UBE2L3, DTL, TPR, NDUFV1, IMPDH2, ZNG1C, MMGT1, CTDNEP1, MICOS10, PAK1IP1, ROMO1, ARPC2, CLTC, SMNDC1, NAA10, PRPF38B, ERBB2, SLBP, BUB1, ATP5F1B, ADSL, SDHB, CUL1,
NDUFB9, RBMX2, PPIL2, NDUFS8, ATL2, ATRIP, SAP18, RFC4, HSP90AB1, MTOR, ARID1A, YJU2B, SEC61B, WTAP, MRPL55, GTF3A, NMD3, MED19, IDH3A, NDC1, PSMD7, UXS1, NOP14, UTP25, COX5B,
PRP4K, LCE2C, SPDYE1, LCE2D, KRTAP4-8, AGAP6, CEP192, RPL24, DMRTC1, GEMIN8, METTL17, EIF5, TGS1, SMG5, EXOSC2, NOL9, GPATCH1, MRPS5, ATP6V1C1, COX6B1, TOMM40, TAF2, ILF2, SF3B1, PNISR,
TOP3A, NUP107, MIS18BP1, ZBTB24, TP53RK, CTNNBL1, SBNO1, SGO1, EWSR1, RRP15, LSM11, LETM1, DNAJC9, DDX51, TMED2, TARDBP, NUBP1, ATP5PO, NUTM2F, XYLT2, WDR7, ANLN, RAB5A, H2AC6, H2AJ,
MCM4, ACTL6A, HSPA5, PSMC5, YTHDC1, MRPL4, WDR3, SRP72, EIF1, MVK, RBBP5, LSG1, GGTLC1, HPCAL1, H2BC6, LRRK2, GTF2H2C, RBM8A, RPL35A, ZNF207, KCMF1, IFITM3, WDR46, HIGD1A, COX6A1,
URI1, NOL8, MAGED4, PRAMEF22, COPG1, BOP1, MRPL38, YPEL5, KRTAP10-4, PSMG4, KANSL3, VMP1, RPS25, GPN3, COG3, LRRC37A3, MRPL41, KRTAP9-6, DAP3, ZBTB17, AIFM1, TSR1, NDUFS5, GEMIN7, BRPF1,
UTP18, ATP5MG, BCAS2, MRPS18A, ARPC3, GFM1, TOMM20, ZMAT5, CTAG1B, PFDN2, POLR1A, TOP1, PRAMEF11, LIN9, NCAPG2, SUGT1, CCDC59, HAUS8, PTPN11, COG6, SCYL1, PDRG1, CSNK2B, ACTR3, EIF5B,
TUBA1B, DMRTC1B, NFYB, GLRX5, NDUFA9, PELP1, CHMP6, DCTN4, CENPI, IPO7, NFE2L2, RFC3, ANAPC11, GCSH, CYB5R4, CDC42, KRTAP9-2, CRCT1, PDSS1, TUFM, TFRC, YY1, ARMC5, TUBG2, PPAN,
ARCN1, PPP1R11, IARS2, CENPT, ZMAT2, PPP1R15B, MRPS28, KAT5, INS, THOC1, GRB2, YBX1, ZNHIT6, GTF2H3, H2BC8, MRPL46, WDR24, MRPL23, MRPL43, HDAC3, NGDN, COX8A, WAC, PSMG3, WDR25,
PPP1R8, SKP2, PPP1R7, MRPL35, NDUFB2, NCAPD3, TAS2R46, RPAP2, H2BC11, EGR2, H2AC18, MRPS17, LCMT1, TMA16, FCGR1BP, NDUFB1, XAGE3, CCDC22, PTCD3, NLE1, FAR2, EXOSC5, KRTAP5-11, AK4, H2AC7,
CNOT2, TFAP4, NDUFA13, DCTN2, PRAC1, AATF, DHCR24, NDUFAF1, TINF2, EIF3G, EEF1B2, MRPL9, BDP1, ERVW-1, UBE2H, NUMA1, PRB1, FCGR1A, FCER1A, FKBP8, NIPBL, NPM1, PRPF4, NHERF4, DHX36,
LCE5A, NOTCH2NLA, THOC7, TRPM7, ANO3, DPY19L4, SLC25A5, ELP4, ACIN1, NOP10, EXOC2, WNK1, DHFR, GOSR2, FBL, NDUFC1, CCDC174, GOLGA6A, NOL12, DYNLRB1, DDX23, KRTAP4-4, RAD21, LIN52, SPRR2G,
ECSIT, MRPL28, UTP6, MED17, PSMB11, WNT6, MRPL27, ANGPTL5, ATP5PB, EIF2B1, OGDH, PLAC9, ATP6V1F, TFB2M, TUBGCP5, ASH2L, RNPC3, KAT6A, RBM19, SMARCE1, UQCR11, MED21, PYROXD1, ALMS1, TIPIN,
GIGYF2, ZNF638, SRPRA, PABPC1L2B, H2AZ1, SASS6, CIAO2B, PKN2, ANXA8L1, BPTF, RBM42, RASA4, SMARCA5, CCNYL1, DRD5, RNMT, SLC25A3, SCO2, KCNJ14, MED8, POTEJ, PKP4, YWHAZ, CYC1, MLST8,
USP8, CEBPZ, COX7B, GINS4, PI4KB, KRTAP4-7, SPOUT1, DROSHA, CIAPIN1, H2AC12, USP7, RPP40, DDX59, SSX3, PSMD8

Cells: OVCA420 (Ovarian Cancer Cell Line)
Setup: Timecourse, 14 Days
Phenotype: cell proliferation
